STK4
Homo sapiens, Harmonizome dataset CM4AI KOLF21J CRISPRi Gene Perturbation Atlas

serine/threonine kinase 4. The protein encoded by this gene is a cytoplasmic kinase that is structurally similar to the yeast Ste20p kinase, which acts upstream of the stress-induced mitogen-activated protein kinase cascade. The encoded protein can phosphorylate myelin basic protein and undergoes autophosphorylation. A caspase-cleaved fragment of the encoded protein has been shown to be capable of phosphorylating histone H2B. The particular phosphorylation catalyzed by this protein has been correlated with apoptosis, and it's possible that this protein induces the chromatin condensation observed in this process. [provided by RefSeq, Jul 2008] (NCBI Entrez Gene Database, 6789)

Set type: gene perturbation
Association: gene-gene perturbation associations by differential expression of gene A following perturbation of gene B
Measurement: gene expression by RNA-seq

Increased expression (238):
FMO2, PHOSPHO1, TFAP2B, SPHK1, GDF6, SCN10A, CALCA, GCSAM, DOK7, C1orf105, FGF7, KCNA5, PHACTR3, NPR3, GCNT3, CFAP276, ABCA9, CD34, NPIPB15, KCNT1, BRINP2, BTBD10, SERPINA12, TNNI2, KNG1,
GLUD2, FBXL8, GPR52, LRRD1, ACR, TNFRSF13B, ENPP7, FAM90A26, PIGZ, TAS2R5, GPR151, OR2AG1, LMO1, SIGLEC5, AIPL1, CDRT15, MAS1, RBPMS2, SGCG, CYP4B1, TWIST1, BMP5, ATOH1, IL2RB, LRRC52,
SLC9C2, UBE2U, TRPV3, CX3CR1, KYNU, OR5V1, LRRC63, RBP4, FAM90A24, ACER1, SMLR1, IQCF3, ACSL5, ZNF729, LIX1, OSTN, SLC22A8, PNLIPRP3, TYROBP, ROPN1L, LOC124902436, H2BW2, CBLL2, CPLANE2, CCN6,
CCDC9B, ALDOB, MCHR2, SDR16C5, ZG16B, LTB, FCER2, C3orf80, IL31RA, TNFRSF14, NXPE1, LIPJ, ATP13A4, LOC390937, ANXA13, TMEM235, TMCO2, LRRC72, TAS1R1, S100B, NPFF, INSRR, RNF20, C1QTNF9, C1orf162,
SLC22A10, ADIRF, IGFBP1, TCEA3, KCNA6, EDN2, CDC20B, SYNE3, AQP8, CXCR2, MAP3K19, KLF9, FNDC8, PDCL2, C9orf50, AGR3, FCN1, KPNA6, GBA3, SMIM22, CLEC7A, APOH, PRF1, SMIM23, SLC6A17,
TRADD, GPR61, INCA1, CFP, QRFP, LOXHD1, SERPINB8, LRRN4, SMPD1, BTG4, FCER1G, INSM1, B4GALNT1, CD52, MEFV, CLEC4D, DFFA, BAHCC1, HELT, KISS1, DMRTA2, SPEF1, RIPPLY2, VMO1, AMER2,
C17orf78, DCSTAMP, FITM1, DCAF8L2, APOL5, AMER3, RHAG, LOXL4, GPRC5D, RBP3, RTN4RL1, SNTN, ZPLD1, IRX1, AQP1, GRAP2, MID2, TMEM158, MGARP, RHCE, RAD23B, PLEKHG6, ACSM6, DNAJB1, BST2,
RRBP1, NR6A1, TUSC1, TIMM50, ZNF821, CWC25, RPF2, TMEM267, SENP5, SRC, VPS37B, UBE2W, PINLYP, LARP4, OPRD1, WFDC2, PHC2, H4C14, KLF1, PLGLB1, UBE2L5, NEU4, PDE6D, KPTN, NECTIN1,
ATP5PD, ARL6IP4, RAB21, STARD3NL, CTDSP1, SMC6, CDYL, ADAMTS16, CKMT2, RHD, AXDND1, GGT7, TULP3, TMEM185A, TMEM209, ECHDC2, HFM1, TMEM120A, ING3, MARVELD2, ATXN7L3, PMEL, PCDHB9, KCNJ10, ST6GAL2,
STX7, BANF1, NINL, TIMP3, ERGIC3, SLC8A2, UPP1, MACIR, ZNF707, GGACT, FNDC4, C19orf33, ARID1B

Decreased expression (118):
STK4 NDNF TIGD6 PODNL1 SGCZ RHCG MROH5 AOC1 TPH1 SLC46A2 EIF3CL PAQR6 IFIT1B CASS4 ISLR2 WFDC13 PRICKLE4 FOLR1 ASB12 TNFAIP3 KHDC3L ADAT3 BFSP2 FAM181B APMAP
GRM6 MGAM TMEM132D SPIRE2 EXOC1L GPR149 LRRTM1 BCORL1 FLRT3 SLC38A8 DAW1 SDS FLACC1 IRF2-DT YIPF7 MIEN1 PCDHGA5 CARD10 PCSK9 FKBP6 TEAD3 WDR31 DNAAF8 C22orf15 TEF
C1orf53 DDX47 LRRC8E ARMC5 CPNE5 UCKL1 SIRAL2 EIF3B SFI1 IMMP1L CNOT6L LASP1NB EPSTI1 ACADM HACD2 TMEM260 ELP3 BTN3A1 TMEM184B NIF3L1 TECTA CCR5AS SPDYE21 KLHL15 TMEM17
ZNF90 CCDC66 FAM120B TUT7 SLC17A7 KIFC2 TPRKB SPPL2B COMMD8 RAB15 FAM161A ZNF619 GFM2 COL4A3 MEP1B FDX1 FAM53A HSDL2 SLC4A5 MPRIP SRGAP2 TMEFF1 CPD DPP6 ZNF610
CD164 ZNF547 NECAB2 SLC31A2 PES1 ATP6V1C2 MKRN1 SVIL HOGA1 GRAMD4 HDDC2 ABCF3 KPNA4 UGGT1 BCAP29 SLFN12 SENP8 COL9A3
